CRCGN017_MCF10A.TP53.M_24H:A23
Homo sapiens, Harmonizome dataset Carcinogenome Chemical Perturbation Carcinogenicity Signatures

ammonium-perfluorocaprylate 32.99 um perturbation at 24 h in MCF10A.TP53.M (Carcinogenome)

Set type: small molecule perturbation
Association: gene-small molecule perturbation associations by differential expression of gene following small molecule perturbation
Measurement: gene expression by L1000 assay

Increased expression (11):
- SLC37A4 (solute carrier family 37 member 4)
- CNRIP1 (cannabinoid receptor interacting protein 1)
- TOMM34 (translocase of outer mitochondrial membrane 34)
- TBPL1 (TATA-box binding protein like 1)
- CXCR4 (C-X-C motif chemokine receptor 4)
- NFATC3 (nuclear factor of activated T cells 3)
- GATA3 (GATA binding protein 3)
- ABL1 (ABL proto-oncogene 1, non-receptor tyrosine kinase)
- LYRM1 (LYR motif containing 1)
- TRAPPC4 (trafficking protein particle complex subunit 4)
- SSNA1 (SS nuclear autoantigen 1)

Decreased expression (6):
LAP3 KRT14 ATP11B CXCL9 USP11 COG7
